# Caudal Neuron-Enriched Genes PMID20071532

Organism: Mus musculus
Source: Enrichr library HDSigDB Mouse 2021
Set type: gene signatures collected for Huntington's disease research
Resource: https://www.hdinhd.org/

Genes (95):
- Tmtc2 (transmembrane and tetratricopeptide repeat containing 2)
- Tmem255a (transmembrane protein 255A)
- Epha3 (Eph receptor A3)
- Hoxa3 (homeobox A3)
- Aldoc (aldolase C, fructose-bisphosphate)
- Igfbp4 (insulin-like growth factor binding protein 4)
- Ptpn3 (protein tyrosine phosphatase, non-receptor type 3)
- Skap2 (src family associated phosphoprotein 2)
- Apba3 (amyloid beta precursor protein binding family A member 3)
- Dll1 (delta like canonical Notch ligand 1)
- Meis1 (Meis homeobox 1)
- Ndnf (neuron-derived neurotrophic factor)
- Lratd1 (LRAT domain containing 1)
- Hoxb7 (homeobox B7)
- Hoxb4 (homeobox B4)
- Calb2 (calbindin 2)
- Ppp1r3c (protein phosphatase 1, regulatory subunit 3C)
- Wscd1 (WSC domain containing 1)
- Rsrc1 (arginine/serine-rich coiled-coil 1)
- Tshz2 (teashirt zinc finger family member 2)
- Dcbld1 (discoidin, CUB and LCCL domain containing 1)
- Shroom2 (shroom family member 2)
- Col9a3 (collagen, type IX, alpha 3)
- Nrip1 (nuclear receptor interacting protein 1)
- Nrsn1 (neurensin 1)
- Meis2 (Meis homeobox 2)
- Prkce (protein kinase C, epsilon)
- Sparcl1 (SPARC-like 1)
- Slc15a2 (solute carrier family 15 (H+/peptide transporter), member 2)
- Nudt4 (nudix hydrolase 4)
- Cntnap2 (contactin associated protein-like 2)
- Brinp1 (bone morphogenic protein/retinoic acid inducible neural specific 1)
- Dcn (decorin)
- Pdgfra (platelet derived growth factor receptor, alpha polypeptide)
- Ttr (transthyretin)
- Pik3r1 (phosphoinositide-3-kinase regulatory subunit 1)
- Hoxd4 (homeobox D4)
- Vav3 (vav guanine nucleotide exchange factor 3)
- Hoxa5 (homeobox A5)
- Pcp4 (Purkinje cell protein 4)
- Pon2 (paraoxonase 2)
- Mxra7 (matrix-remodelling associated 7)
- Sema5b (sema domain, seven thrombospondin repeats (type 1 and type 1-like), transmembrane domain (TM) and short cytoplasmic domain, (semaphorin) 5B)
- Gask1b (golgi associated kinase 1B)
- Adcyap1r1 (adenylate cyclase activating polypeptide 1 receptor 1)
- Hoxb5 (homeobox B5)
- Pag1 (phosphoprotein associated with glycosphingolipid microdomains 1)
- Dll3 (delta like canonical Notch ligand 3)
- Sema3a (sema domain, immunoglobulin domain (Ig), short basic domain, secreted, (semaphorin) 3A)
- Dab1 (disabled 1)
- Tac1 (tachykinin 1)
- Arhgap20 (Rho GTPase activating protein 20)
- Sorl1 (sortilin-related receptor, LDLR class A repeats-containing)
- Plpp3 (phospholipid phosphatase 3)
- Clvs1 (clavesin 1)
- Gad1 (glutamate decarboxylase 1)
- Ascl1 (achaete-scute family bHLH transcription factor 1)
- Plcb4 (phospholipase C, beta 4)
- Hoxc4 (homeobox C4)
- Cpap (centrosome assembly and centriole elongation protein)
- Grik3 (glutamate receptor, ionotropic, kainate 3)
- Hoxb8 (homeobox B8)
- Ncoa1 (nuclear receptor coactivator 1)
- Nr2f1 (nuclear receptor subfamily 2, group F, member 1)
- Spock1 (sparc/osteonectin, cwcv and kazal-like domains proteoglycan 1)
- Hoxc5 (homeobox C5)
- C1qtnf12 (C1q and tumor necrosis factor related 12)
- Miat (myocardial infarction associated transcript (non-protein coding))
- Slc2a3 (solute carrier family 2 (facilitated glucose transporter), member 3)
- Cdh4 (cadherin 4)
- Vgll3 (vestigial like family member 3)
- Iqgap2 (IQ motif containing GTPase activating protein 2)
- Marchf4 (membrane associated ring-CH-type finger 4)
- Hoxd3 (homeobox D3)
- Hoxd1 (homeobox D1)
- Nkx6-1 (NK6 homeobox 1)
- Hs3st5 (heparan sulfate (glucosamine) 3-O-sulfotransferase 5)
- Aff3 (AF4/FMR2 family, member 3)
- Ptprk (protein tyrosine phosphatase receptor type K)
- Palld (palladin, cytoskeletal associated protein)
- Shox2 (SHOX homeobox 2)
- Ramp3 (receptor (calcitonin) activity modifying protein 3)
- Hoxa4 (homeobox A4)
- Rgmb (repulsive guidance molecule family member B)
- Hoxb6 (homeobox B6)
- Ptprz1 (protein tyrosine phosphatase receptor type Z, polypeptide 1)
- Hoxb2 (homeobox B2)
- Dact1 (dishevelled-binding antagonist of beta-catenin 1)
- Plcb1 (phospholipase C, beta 1)
- Ntrk2 (neurotrophic tyrosine kinase, receptor, type 2)
- Has2 (hyaluronan synthase 2)
- Hoxa2 (homeobox A2)
- Hoxb3 (homeobox B3)
- Vcan (versican)
- Fgfr3 (fibroblast growth factor receptor 3)

Study: PMID:20071532
